Set: CPC014 SKB 24H-s1120-10.0
Species: Homo sapiens
Database: Enrichr library LINCS L1000 Chem Pert
Set type: genes differentially expressed after treatment with a drug or compound
Resource: https://clue.io/

Up-regulated or higher (115):
TNFRSF4, KCNJ1, COL1A1, DDX52, ABCC6, FBL, VPS72, GPRASP3, ZNF862, CCR9, CIZ1, PRY, KLHL27, RAD50, CCND2, DAG1, C2orf72, AAGAB, TAF1A, CEP97, ZNF83, ODR4, ALDH3A1, BAX, GYG2,
PSMG1, ESR1, ACAT2, DDX27, FAM149B1, SPDEF, PAGR1, ATP1A1, GNL3L, HSPH1, PSIP1, NOTCH1, MPC2, BEST2, ARHGAP6, INKA2, BCL7C, CLTA, IL4R, LSM14A, OAT, CA4, CHMP6, HSP90B1, PMM2,
CELF3, KHDRBS3, CCND1, ADRB3, DYSF, COL18A1, ERBB3, DTL, MBNL2, KCNN1, PBX1, VAMP2, BTN2A2, MELK, LLPH, MLN, CELF2, CARMIL1, TM9SF3, SIRT3, TMEM97, CACTIN, DICER1, PTPRJ, CBFA2T2,
ABI2, GLO1, ZNF821, ARF3, PMEPA1, PNP, CLEC16A, CACNA1F, CDS2, DEFB1, GTF2H3, C1orf116, ALOX5AP, H2BC4, RAB3GAP2, ARID1A, KCNJ3, AIPL1, NFE2L2, ALDOB, RASGRF1, SYNGR3, ELF5, NBR1, HDAC6,
GRN, BMP3, AHCYL2, SBSPON, SZRD1, DMTN, PIK3R3, ZNF91, PTK2B, MEIS3P1, APPBP2, CEP104, GNAI3, NRF1, SDHB

Down-regulated or lower (67):
FXR1 NUP98 AK2 PLK1 LAMC3 ATMIN CD24 CLN5 GUF1 CYP1A1 ZNHIT3 ALMS1 CDC45 SNCA RBM15B ARHGAP15 NAV2 LILRB2 PLEKHH3 NR2F6 ZNF79 GABBR2 AKT1 YRDC TUBB6
TOP2A CDKN2D TPD52L2 SUB1 ANKRD49 RRP8 CTSS ATP8B2 HRH3 ZNF787 BECN1 IL22RA1 HBB ZNF783 AGER CDH6 KDSR CDC14A GRIK1 OGT ADAMTS13 TBR1 JADE2 GATA3 SASH3
COL10A1 ARHGAP33 CTDP1 SHB CCDC81 STAT3 ARNT2 ATOX1 CBLL1 IDH3G H3C11 TMEM132A CLEC7A ELOC PAM FN1 CADM1
